Organism: Homo sapiens
Source: Enrichr library LINCS L1000 Chem Pert
Set type: genes differentially expressed after treatment with a drug or compound
Resource: https://clue.io/

Up-regulated or higher (25):
THBS2, CDK5R1, PSMB9, PRKAR2B, CP, STEAP1, IL13RA2, OAT, WIF1, IGL, PRAME, TSPAN8, SPARC, POU2AF1, COL6A3, SLC4A4, IGFBP2, FKBP11, FKBP1B, CFH, CHL1, SERPINE2, IFI16, LYRM1, CD36

Down-regulated or lower (27):
- ARID4B (AT-rich interaction domain 4B)
- AURKA (aurora kinase A)
- BAMBI (BMP and activin membrane bound inhibitor)
- CBR3 (carbonyl reductase 3)
- CDC25A (cell division cycle 25A)
- CDCA4 (cell division cycle associated 4)
- CDKN1B (cyclin dependent kinase inhibitor 1B)
- CTSZ (cathepsin Z)
- DUSP4 (dual specificity phosphatase 4)
- EIF5 (eukaryotic translation initiation factor 5)
- FOSL1 (FOS like 1, AP-1 transcription factor subunit)
- FZD5 (frizzled class receptor 5)
- HBB (hemoglobin subunit beta)
- HES1 (hes family bHLH transcription factor 1)
- HMOX1 (heme oxygenase 1)
- IER3 (immediate early response 3)
- MYC (MYC proto-oncogene, bHLH transcription factor)
- PTGER4 (prostaglandin E receptor 4)
- RBM15 (RNA binding motif protein 15)
- SLC30A1 (solute carrier family 30 member 1)
- SPOCK1 (SPARC (osteonectin), cwcv and kazal like domains proteoglycan 1)
- TACSTD2 (tumor associated calcium signal transducer 2)
- TBX3 (T-box transcription factor 3)
- TGIF1 (TGFB induced factor homeobox 1)
- TIPARP (TCDD inducible poly(ADP-ribose) polymerase)
- WEE1 (WEE1 G2 checkpoint kinase)
- ZNF217 (zinc finger protein 217)

Gene set: LJP005 BT20 3H-CGP-60474-0.12
